Gene list: 8-Hydroxyquinoline_SW 900
Species: Homo sapiens
Database: Harmonizome dataset Tahoe Therapeutics Tahoe 100M Perturbation Atlas
Description: 8-Hydroxyquinoline perturbation in SW 900 cell line (Tahoe Therapeutics)
Set type: drug perturbation
Association: gene-drug perturbation associations by differential expression of gene following drug perturbation
Measurement: gene expression by RNA-seq

Increased expression (100):
INTS6, NRG1, GBE1, ZSWIM6, HIVEP2, SEMA4A, HMGA2, AEBP2, CRIM1, ZCCHC7, SLC5A3, EFNA5, KCNMA1, PALLD, ZNF638, LIMCH1, SAMD4A, HERC4, MAML2, ASCC3, GLIS3, CCSER1, RUNX1, FNIP1, TRIO,
LRRC23, RFX3, KDM4C, FRY, NABP1, NFATC2, CEMIP2, UBAP2, CCDC138, PDE7A, GPR75-ASB3, POU2F2, TUFT1, TAS2R14, EXT1, RASAL2, CEMIP, PIK3R3, GPATCH2, ABL2, IMMP2L, DOCK5, EZH2, UBN2, FGF18,
SIRT1, DUSP16, NPTN, ABLIM1, CNIH3, DCAF6, GLS2, RCOR1, HOMER1, NEDD4L, MBD5, RFX2, UAP1, FERMT2, ATF6, NLK, BICD1, SMOC1, MCTP1, VTI1A, EFCAB13, LMO7, NALF1, DENND1A, ADIPOR2,
NOVA1, ACAP2, CDK14, CHST11, TIAM2, MMAB, TRPS1, GFPT2, PDLIM5, GPC5, EXOC4, MTSS1, SHOC2, ADAM20, RANBP17, ERC1, SLC35F3, GMDS, UBE3C, ERO1B, SLC41A2, FLRT2, UMAD1, STRN3, TTC19

Decreased expression (100):
GAPDH, FN1, MT2A, PTMA, FTL, TMSB10, CYP1B1, B2M, HLA-B, VIM, NAMPT, SQSTM1, S100A6, PTGS2, ASPH, NDRG1, CANX, IFI27, SFTPA2, HSP90B1, HSPA5, PKM, STC2, P4HB, PRRC2C,
RPS6, TMSB4X, FTH1, TXNIP, HIF1A, HSP90AB1, ENO1, RACK1, MYH9, ITGA2, TPI1, RBPJ, TPT1, TMEM156, PHLDA1, RPS12, RPS19, NUCKS1, YWHAZ, ERO1A, IFI6, AKAP12, SOX4, LOC112694756, CALR,
PGK1, RPL35A, RPS27, HLA-A, APLP2, RPL31, OSMR, S100A10, RPL12, NPM1, RPL26, RPLP1, HMGA1, RPL23, MAP1B, RPL37A, MAP4K4, LOC102724023, AHNAK, CAPN2, PLIN2, LMNA, ABCA1, TXNRD1, PELO,
PABPC1, KLHL5, ENO2, MKI67, IFI16, HIPK2, CD63, IER3, EIF1, RPL9, VEGFA, RPS8, RPS3, ITGA1, LDHA, RPL36, ACTN4, RTN4, NRP1, GOLGA4, KPNB1, CD44, STAT1, SPRED2, TPM4
